CPC006 HT29 6H-BRD-K68548958-20.0
Homo sapiens, Enrichr library LINCS L1000 Chem Pert

Set type: genes differentially expressed after treatment with a drug or compound
Resource: https://clue.io/

Up-regulated or higher (40):
AAGAB, AASS, ABAT, ABCA1, ADIPOR2, ALDOB, AMZ2, ANK1, ANKRD12, B3GALT1, BNC2, CACFD1, CANT1, CASKIN2, CCDC144A, CD81, CDHR1, CEP68, CEP97, CLN3, CLU, DCAF11, DDB1, ENSA, EP300,
ERGIC3, ETHE1, ICAM3, INTS3, ITGA2, ITGB3BP, LOXL1, LYRM1, MBNL2, MIA2, PKP3, PMM2, POLD4, SPACA9, SYNGR3

Down-regulated or lower (13):
- TMCO1 (transmembrane and coiled-coil domains 1)
- WDR83OS (WD repeat domain 83 opposite strand)
- PPP2R5D (protein phosphatase 2 regulatory subunit B'delta)
- ZNF83 (zinc finger protein 83)
- DYRK1B (dual specificity tyrosine phosphorylation regulated kinase 1B)
- CEP43 (centrosomal protein 43)
- BMP7 (bone morphogenetic protein 7)
- DNAH6 (dynein axonemal heavy chain 6)
- AURKA (aurora kinase A)
- CAMK2B (calcium/calmodulin dependent protein kinase II beta)
- ZNF821 (zinc finger protein 821)
- LDB3 (LIM domain binding 3)
- LMO4 (LIM domain only 4)
